Organism: Homo sapiens
Source: Harmonizome dataset LINCS L1000 CMAP Chemical Perturbation Consensus Signatures
Set type: small molecule perturbation
Association: gene-small molecule associations by differential expression of gene following small molecule perturbation
Measurement: gene expression by L1000 assay

Increased expression (331):
HCRTR1, CHML, EXOSC1, FGF22, USP32, TSPAN2, LARS1, DHX15, NR5A1, NPR3, DRD4, CYP19A1, SUV39H2, USP6NL, MINDY3, LRRC2, RORB, MEX3C, ZNF711, HHLA2, SCN7A, OR2J2, NYX, TAS2R9, SLC15A1,
QPCTL, ZNF550, BRD7P3, MYH15, AP4E1, FBXW11, ACE2, CDYL, FETUB, HNRNPA3P1, THAP9, HIC1, ZC3H14, ZNF234, NDUFAF7, PSIP1, MIEF1, SNX24, DRD3, SOX3, CDC14A, PTPN21, SULT1E1, SCN11A, MIA2,
IL17B, KCNMB2, PAIP1, PALMD, CBLL1, TRPC4, PRKCQ, SAP30L, RAB9BP1, DPP4, GPR25, ADGB, KLHL4, PAWR, INTS13, H2AZ1, ZBTB7C, PCDHGC3, PPP4R2, APC, CMKLR2, OR2J3, GPR88, TRIM37, MAFK,
PRDM14, AGBL3, KCMF1, SMIM7, GIPC2, CRYBG3, ZBTB33, C9orf40, STAT1, NECTIN3, ZNF749, MC4R, STAG1, ACKR2, PPM1A, DUSP7, FBXO24, SECISBP2, NR5A2, CLIC5, AJAP1, MSX2, MSLN, GRSF1, LRAT,
TRPC5, OR2F2, USP53, GATA6, FUBP3, EML1, MRPL33, HOXD12, NHERF2, CLDN1, MYCT1, MLH3, MAGEC3, CCDC88C, TXK, SLC25A46, ALLC, HSD3B1, GLP2R, CHST7, FBXW2, IL18R1, SMC5, PPWD1, ELF2,
ZNF667, NOX3, CEP162, BPESC1, GCM2, USP48, SEPTIN10, TAS2R10, KLHDC8A, PSMD7, SKIC3, BAG5, RDH14, RAB35, TSPAN12, FKRP, HNRNPAB, LPAR4, CHRNE, TNNT2, CFAP68, MDFIC, SOX14, GRIK4, CDH15,
HSPA12A, CDX2, ZNF674, AASS, GNRHR, DENND2A, PDE6C, USP7, XCR1, RIC8B, ZSCAN2, SMG7, OLFML2A, HEPH, MS4A2, ZBTB38, EXTL1, MRPL36, NAALAD2, STMN3, SLC25A37, CUL3, ZNF81, NAT8B, KLHL20,
RYR3, ANKRD1, PPM1D, BRSK2, DEPDC1B, ITPRID2, ACTN3, ADAM2, SCAI, OR6A2, VSX1, LY6G6C, NIN, HTR1D, WDR7, CDC42EP2, RAPGEF5, CHRM3, PSORS1C2, ZNF471, SPRY4, POU3F3, FZD8, CHRNA1, DTX3,
GPR176, DDX46, NCKAP1, CDK17, DENND5B, JTB, NPVF, ALOX12B, TACR1, PRKN, TRMT61A, H2BC12, OR2B2, AVP, CEP85, QTRT2, ESRRB, OTUD4, UGT2A3, FBXW10B, GNG12, SYNCRIP, TAS2R16, AMELX, METRN,
NARS1, INKA2, TMA16, RCVRN, BTC, CDKL1, NCAPG2, YTHDF1, HEXA-AS1, CBARP, HNRNPA0, TRAF3IP3, SEPTIN2, LARGE1, MTMR2, STX2, RAB33B, SLC17A1, FST, BOK, IARS2, CENPQ, CDC42BPB, CASKIN2, ICE1,
GSC2, ZNF157, FBXO5, ANXA5, MAPK8IP1, KDR, BYSL, SRGAP3, UBE2D2, OLAH, ERF, BCAT1, SMC1A, CCDC47, CYP7A1, IL5, GPR32, NXPE3, MYH8, AMACR, SKA1, SLC26A2, CYSLTR1, BTNL3, CDH2,
VIL1, GPR157, GNRH1, CCNJL, ALPI, YIPF4, RBMY2FP, ADH6, KCNK13, CHP2, SPICE1, UBE2J1, CABP5, SSTR1, MTRF1L, VCL, RIPK1, COL4A2, SLC25A31, WWTR1, SATB2, AGAP1, KCNK12, AKT3, FGF8,
NPY2R, MSH4, STEAP1B, FRMPD1, GDNF, FER, FXN, CXCR2, SYNJ2, OR2W1, SNX29P2, MROH7, TNFRSF17, PRRC2C, SGMS1, CYP24A1, NR1D2, NACA4P, PTP4A2, FOXN1, ZNF780B, HTN1, EMD, CLDN16, CCL25,
TIPIN, AKAP8, FCGR1A, CRYAA, C6orf15, MTM1

Decreased expression (221):
FKBP4, NIT1, KIF5C, KMO, AP1G2, ATP6V1F, DGKG, RAB27A, SLC16A6, RAB6B, TAGLN3, MYOM1, CIB1, MYOC, GABRB1, NIPSNAP1, PLPPR1, GNAO1, CRYL1, ARHGAP24, ALOX5, CIAO2B, HS3ST1, AEBP1, FUZ,
GMIP, PPP1R3C, HRK, KRT15, WBP1L, PSCA, DRC4, OMG, TMEM50B, BEX4, PARL, SNTA1, SLC12A5, TERF2, TSPAN1, PAFAH1B3, CD52, INA, CLEC10A, GPR18, CCNO, WFDC1, HPX, CD83, AZGP1,
HSPH1, SYNDIG1, GPSM3, HIP1R, EIF2B5, TCL1B, GBP2, UTY, TMEM248, NUPR1, OPHN1, COX7A1, F3, RPA2, CNN1, ATP12A, CEP131, CLCA2, FGGY, SCD5, CACNB4, VSNL1, CAMK2G, TSPAN9, PHF8,
PLA2G2A, GLUL, PSMB3, TMT1A, IFT46, TNFSF14, PEF1, SHANK2, DZANK1, PTPN7, CPD, SLC37A1, ELMO3, SNAP91, PRR13, C3, MAP1A, PSMB4, AIP, PSMD13, FGD1, ARHGEF10L, PPP1R7, LMAN2L, HIPK2,
SV2A, EXOSC7, IFI16, IFT52, RPL34, IGLL1, RSRC1, ADAM28, GPNMB, POLDIP2, EFNA3, CLUHP3, MIS18A, CRYM, PER1, ATP2B2, NALF2, MGP, CSNK2A2, ETHE1, NSFL1C, LPAR2, CACNA2D2, ZNF195, RASL12,
ATAT1, CYP2E1, SGK2, LAIR1, SMARCD3, SERPINA3, LOX, APMAP, ZDHHC13, RIMS3, CCS, ZNF274, GGA2, NLRP1, AAK1, CKMT2, IL16, MAGEL2, DGLUCY, EEF1A1, CHCHD2, TNFRSF9, TP63, GABRA1, EFHD1,
SNF8, PAK6, ITGA5, ZNF552, CYFIP2, STK39, TBCB, UBE2L6, MIR124-1HG, GABARAPL1, RNF141, TSPOAP1, SPP1, GPR17, STYXL1, GSDMB, ZNF467, TRANK1, ZNF816, POLR2H, SCUBE2, STMN4, ZNF432, APOBEC3G, TMBIM1,
AP1B1, PLP2, CLEC5A, CTLA4, VAV1, HABP2, GABBR1, FBXO41, ZDHHC4, STUM, MUC5AC, LIN7B, TCTN2, NCKAP1L, ITIH3, SCMH1, ARHGAP44, IFNB1, SELENOP, MDM2, PPP1CA, RALYL, IKBKB, LINC00623, SAMD14,
RNF41, CCDC92, SIDT1, MAGED2, DOK2, GORASP1, NDUFB11, MYH11, CABIN1, IFNGR2, MYT1, TRAK1, COA3, ARHGEF17, CWC25, PTK2B, SLN, PLA1A, F5, B4GAT1, DYRK4

Set: BRD-K73899643
